Organism: Homo sapiens
Source: Enrichr library LINCS L1000 Chem Pert
Set type: genes differentially expressed after treatment with a drug or compound
Resource: https://clue.io/

Up-regulated or higher (133):
ABCB6, ABHD6, ACAA2, ACKR4, ACSBG1, ADCY9, AGER, AGK, AKR1B1, ALOX5AP, ANK2, ANXA11, AOAH, APLNR, APMAP, APOBEC3A, APOE, ASAP2, ASB4, ATG9A, ATP6V0E1, BAG3, BECN1, BNIP3, C6orf62,
CA4, CASC3, CCDC177, CCDC7, CCR9, CD163, CD53, CD55, CDC14B, CEP83, CLCA2, CNKSR1, COL4A3, COPS7B, COPS8, COPZ1, CPN2, CREB3L1, CRLF1, CRY2, CYP1A2, CYP4A11, DCAF11, DDB1, DDIT4,
DGCR6L, DRAM1, DUSP4, ERC2-IT1, FAM182B, FBXO24, FLT1, FOXC2, GCLC, GDF10, GJD2, GNL3L, GTF2F1, GUF1, GZMK, HADHA, HAT1, HDAC6, HLF, HLTF, HMOX1, HNRNPAB, HSPA13, HUNK, HUS1,
IFT74, IL12A, IL16, IL9R, IMPG1, IQSEC3, ITCH, ITGA4, ITGA8, ITPK1, KCND2, KCNK7, KCNS1, LHX1, LINC01565, LONP2, LOXL1, MAP3K4, MAPKBP1, MAPRE3, MATCAP2, MOG, NFATC4, NPAS2, NPM1,
NR1H2, NSUN5, NSUN6, NUCB2, PLPBP, POLR2B, PPIL2, PPP1R17, PRB1, PRKG1, PRL, PRPF40A, PSMB10, RAB27A, RADX, RARB, SNAP25, STOML2, TAF6, TBC1D1, TCP10L, TCP10L3, TGM2, TM9SF1, TNFAIP8,
TSPAN6, UBAP2L, UBE2C, VAMP3, YIPF1, ZNF132, ZNF821, ZNF83

Down-regulated or lower (75):
ZNHIT2, KIAA0753, PLSCR1, HTATSF1, ATXN7L1, UBE2J1, SRC, DPP6, TMCO1, TSKU, CD320, KLF3-AS1, WDTC1, ZXDB, GHRHR, ODAD2, RFX1, TCEA2, P4HA2, BEND5, EHD1, RECK, GTF2E2, AIMP2, TPI1,
APOOL, CYP1A1, CIAPIN1, TLK1, FAM131B, PPID, ZNF783, THAP11, ADAT1, ZXDC, ZNF79, MAP3K3, ATF4, SATB1, GAP43, IGFBP3, CIB2, PLXNA1, BABAM2, DAXX, TNIP1, BAZ2A, C14orf93, ERLIN1, CR2,
ASS1, SKP1, FBN1, APOC2, PNLIPRP2, IFNA2, COG7, CEBPB, ZNHIT6, GABRG2, AURKA, CDHR1, RBKS, C5, ZNHIT3, RFX5, ATP6V1D, CDV3, IKBKE, PPIC, PTPRK, MIS18A, NUS1P3, IL27RA, FAM234B

Set: CPC018 A549 24H-mycophenolic acid-10.0
